# 17-AAG

Organism: Homo sapiens
Source: Enrichr library LINCS L1000 Chem Pert Consensus Sigs
Set type: genes differentially expressed after treatment with a drug or compound
Resource: https://maayanlab.cloud/sigcom-lincs/#/Download

Up-regulated or higher (246):
ABCC1, ABCC4, ABHD4, ACAT2, ACTC1, ADGRG2, AHSA1, ALCAM, AP1G1, APOBEC3G, AQP3, ARG2, ARHGEF7, ARMCX3, ASCC3, ASCL1, ATG14, ATP2C1, ATP5MC2, ATP6V0A4, ATP6V1A, AUTS2, AZGP1, BAG3, BBX,
BEX1, BEX3, BPGM, BPIFA1, BRD4, CACYBP, CALU, CAPN6, CBLB, CCNB1IP1, CCNC, CCNG1, CCP110, CCT2, CD200, CDK7, CEACAM6, CEMIP2, CFTR, CHORDC1, CLDN10, COBL, COBLL1, COL2A1, COL4A3,
COL4A5, COLEC11, COPS2, CREB3L1, CROT, CRYM, CRYZ, CXCL13, CXCR4, CYB5R2, CYFIP2, CYP4B1, DAPK1, DDB2, DDIT3, DEFB1, DLG5, DLK1, DNAJA1, DNAJB1, DNAJB4, DVL3, EGF, EGFR, EIF5A,
ENC1, EPHA3, EPHA4, EYA1, EZR, FAM13A, FAM13B, FASN, FAXDC2, FHOD3, FLRT3, FOXJ3, FXR1, FYN, GABARAPL1, GAD1, GCC2, GDF15, GDI2, GJA1, GNPTAB, GOLGB1, GRAMD1C, GTF3C3, GUCY1A1,
GULP1, HACD2, HERPUD1, HNRNPA1, HOXB2, HPGD, HSD17B7, HSP90AA1, HSP90AB1, HSP90B1, HSPA1A, HSPA4L, HSPA5, HSPA6, HSPA8, HSPB1, HSPB8, HSPD1, HSPE1, HSPH1, IFRD1, IGF1R, JAM3, JMJD6, KIF1A,
KIF2A, KLHDC10, KLHL24, KRT13, KRT18, KRT23, KRT5, KRT6A, LBH, LIMCH1, LMAN2L, LPAR6, MAF, MAGEH1, MBNL2, MDM2, MED23, MID1, MINK1, MPO, MRPL18, MSMB, MSMO1, MTMR2, MXI1,
MYBPC1, MYL9, MYLIP, NAV2, NCALD, NDNF, NPEPPS, NRXN3, NSDHL, NT5C2, NUDT9, NXN, OSBPL9, OSER1, OXTR, P3H2, PCBD1, PCCA, PDZD8, PEG3, PHF21A, PIEZO2, PIK3C2B, PIK3IP1, PIR,
PLA1A, POLR1D, PPIB, PPID, PPM1H, PPME1, PPP1R16B, PPP1R3C, PRSS12, PRUNE2, PTGES3, PTPRN2, PTPRO, RAB17, RAB3B, RASL11B, RBM48, RCN1, RGS4, RHOBTB3, RTCA, SARAF, SC5D, SCGB1A1, SECISBP2L,
SELENOW, SERPINH1, SESN1, SFN, SFTPA2, SFTPB, SFTPC, SIK1, SLC2A3, SLC34A2, SLC35B1, SLC38A1, SNAP23, SPATS2L, SPINK1, ST13, ST7, STIP1, SYNE1, TARP, TCEAL9, TCP1, TMEM184C, TMEM45A, TMEM97,
TOX3, TRIM22, TRIP12, TSPYL4, TSPYL5, TTN, TUBA4A, TUFT1, UBB, UCHL1, UCP2, UQCRH, USP3, VGLL3, WFDC2, ZBTB38, ZMAT3, ZNF277, ZNF331, ZNF350, ZNF432

Down-regulated or lower (248):
ADH1B, ADIPOQ, AKR7A2, AKR7A3, ALB, ALDH1A1, AMDHD2, ANPEP, AREG, ARHGEF40, ARPC1B, ASF1B, ASPH, ATP1B1, ATRAID, AURKB, BHLHE41, BLVRB, BOP1, C1S, C3, CA12, CAPG, CCL4, CCN1,
CCN2, CD320, CD36, CDC20, CDC45, CDCA4, CDK2, CENPU, CFAP298, CFD, CFI, CHI3L1, CIDEC, CILP, CIRBP, CKLF, CLC, CLCA1, COL14A1, COQ2, CPVL, CRIP2, CRISPLD2, CTSB, CUTC,
CXCL1, CXCL14, CXCL3, CXCL5, CXCL8, CYP1B1, DHFR, DHRS11, DNAJC22, DPM3, DTL, DUSP4, DUSP5, DUSP6, ECI1, EGR1, EGR3, ELK3, EMP1, ENDOG, EREG, ETFB, ETS2, F2RL1, F3,
FABP1, FABP4, FABP5, FAH, FAM216A, FAP, FCGBP, FHL1, FOXG1, FPR1, FUCA1, G0S2, GALE, GAS7, GCHFR, GINS4, GMDS, GPD1L, GPM6B, GRIA2, HBB, HEBP2, HHEX, HLTF, HMBS,
HNRNPAB, HSD17B8, ICAM1, ID1, ID2, ID4, IER2, IER3, IFI30, IFI35, IFRD2, IGFBP2, IGFBP6, IL1A, IL1B, IMPA2, ISOC1, ITGA6, ITGB2, KANK1, KIF20A, KRCC1, KYNU, LAGE3, LGALS3,
LGALS4, LRP10, LRRC15, LTF, MARCKSL1, MCL1, MCM3, MCUB, METRN, MMD, MRPL24, MRPL57, MRPS16, MSRB2, MT1H, MT1HL1, MT1X, MT2A, MTERF3, MXRA5, MYBL1, MYC, NAMPT, NAT1, NDUFAF3,
NDUFB1, NFKBIA, NQO2, NRP1, NT5E, NTS, NUSAP1, OIP5, OSR2, OXLD1, PAFAH1B3, PALLD, PBK, PCDH9, PCK1, PCSK1, PDGFD, PDK4, PER2, PHLDA1, PHLDA2, PLAT, PLAU, PLAUR, PLGRKT,
PLIN1, POLD4, POLR2L, PRIM1, PRKAR2B, PRKCA, PRKD3, PSRC1, PTPRZ1, PXMP2, QPCT, RCAN1, REG1A, REG3A, RETSAT, RNASEH2A, RNF144A, RPIA, RPS6KA1, RRS1, S100A10, S100A8, S100A9, SATB2, SCG2,
SERPINB1, SERPINB2, SFRP1, SFRP4, SH3BGRL, SIGMAR1, SLC16A6, SLC20A1, SLC25A11, SLC37A4, SNAI2, SNX10, SPHK1, SPON1, SPRY2, SRPX, SSBP2, STUB1, SUV39H1, TACC3, TADA3, TAX1BP3, TFF1, TGFBI, THOC7,
TIMM8B, TIMP4, TIPARP, TKTL1, TMEM158, TMOD1, TMX1, TMX4, TNC, TNFAIP6, TNFRSF12A, TNFRSF1A, TRIM14, TSEN2, TSPAN4, TWF2, UBR7, UPP1, UQCRC1, USP1, USP18, VAT1, VTCN1
